Betamethasone dipropionate_C32
Homo sapiens, Harmonizome dataset Tahoe Therapeutics Tahoe 100M Perturbation Atlas

Betamethasone dipropionate perturbation in C32 cell line (Tahoe Therapeutics)

Set type: drug perturbation
Association: gene-drug perturbation associations by differential expression of gene following drug perturbation
Measurement: gene expression by RNA-seq

Increased expression (100):
- MT2A (metallothionein 2A)
- FN1 (fibronectin 1)
- AKAP12 (A-kinase anchoring protein 12)
- ENO1 (enolase 1)
- NRCAM (neuronal cell adhesion molecule)
- TMSB10 (thymosin beta 10)
- VGF (VGF nerve growth factor inducible)
- HSP90B1 (heat shock protein 90 beta family member 1)
- ATP1A4 (ATPase Na+/K+ transporting subunit alpha 4)
- TANC2 (tetratricopeptide repeat, ankyrin repeat and coiled-coil containing 2)
- CD109 (CD109 molecule)
- POTEF (POTE ankyrin domain family member F)
- FKBP5 (FKBP prolyl isomerase 5)
- MT1X (metallothionein 1X)
- EGR1 (early growth response 1)
- TAGLN2 (transgelin 2)
- LDHA (lactate dehydrogenase A)
- IGFBP5 (insulin like growth factor binding protein 5)
- NPAS2 (neuronal PAS domain protein 2)
- HILPDA (hypoxia inducible lipid droplet associated)
- PLIN2 (perilipin 2)
- RBMS3 (RNA binding motif single stranded interacting protein 3)
- NLGN1 (neuroligin 1)
- SCD (stearoyl-CoA desaturase)
- SYNE2 (spectrin repeat containing nuclear envelope protein 2)
- PTPRJ (protein tyrosine phosphatase receptor type J)
- GHR (growth hormone receptor)
- PKM (pyruvate kinase M1/2)
- P4HB (prolyl 4-hydroxylase subunit beta)
- SERPINA3 (serpin family A member 3)
- FTH1 (ferritin heavy chain 1)
- EEF2 (eukaryotic translation elongation factor 2)
- IRS2 (insulin receptor substrate 2)
- SLC26A2 (solute carrier family 26 member 2)
- HIPK2 (homeodomain interacting protein kinase 2)
- NAV3 (neuron navigator 3)
- PDE10A (phosphodiesterase 10A)
- DDIT4 (DNA damage inducible transcript 4)
- LDLRAD3 (low density lipoprotein receptor class A domain containing 3)
- CALR (calreticulin)
- ESYT2 (extended synaptotagmin 2)
- HMGA2 (high mobility group AT-hook 2)
- GRIK5 (glutamate ionotropic receptor kainate type subunit 5)
- ZMYND8 (zinc finger MYND-type containing 8)
- TBC1D8 (TBC1 domain family member 8)
- LIFR (LIF receptor subunit alpha)
- HSPA5 (heat shock protein family A (Hsp70) member 5)
- LOC112694756 (uncharaterized LOC112694756)
- FOS (Fos proto-oncogene, AP-1 transcription factor subunit)
- VIM (vimentin)
- CD74 (CD74 molecule)
- C1orf21 (chromosome 1 open reading frame 21)
- TPI1 (triosephosphate isomerase 1)
- IGFBP3 (insulin like growth factor binding protein 3)
- RPGR (retinitis pigmentosa GTPase regulator)
- NPR2 (natriuretic peptide receptor 2)
- RPS4X (ribosomal protein S4 X-linked)
- RPS3 (ribosomal protein S3)
- PTPRG (protein tyrosine phosphatase receptor type G)
- DYNC2I1 (dynein 2 intermediate chain 1)
- IFI16 (interferon gamma inducible protein 16)
- DIAPH2 (diaphanous related formin 2)
- TRIM2 (tripartite motif containing 2)
- BCAS3 (BCAS3 microtubule associated cell migration factor)
- CALD1 (caldesmon 1)
- HNRNPA1 (heterogeneous nuclear ribonucleoprotein A1)
- IMMP2L (inner mitochondrial membrane peptidase subunit 2)
- PDIA4 (protein disulfide isomerase family A member 4)
- PTCHD4 (patched domain containing 4)
- PLCB1 (phospholipase C beta 1)
- IFITM3 (interferon induced transmembrane protein 3)
- MMAB (metabolism of cobalamin associated B)
- TIAM1 (TIAM Rac1 associated GEF 1)
- JUN (Jun proto-oncogene, AP-1 transcription factor subunit)
- RPL3 (ribosomal protein L3)
- ENO2 (enolase 2)
- HMGB2 (high mobility group box 2)
- LMCD1 (LIM and cysteine rich domains 1)
- ITGA10 (integrin subunit alpha 10)
- MRPS6 (mitochondrial ribosomal protein S6)
- SRPX (sushi repeat containing protein X-linked)
- RNF144A (ring finger protein 144A)
- STRIP2 (striatin interacting protein 2)
- ABLIM3 (actin binding LIM protein family member 3)
- OPHN1 (oligophrenin 1)
- ZYX (zyxin)
- PYGB (glycogen phosphorylase B)
- YBX1 (Y-box binding protein 1)
- NCOR2 (nuclear receptor corepressor 2)
- CSPG4 (chondroitin sulfate proteoglycan 4)
- GPNMB (glycoprotein nmb)
- CADM1 (cell adhesion molecule 1)
- SPARC (secreted protein acidic and cysteine rich)
- SON (SON DNA and RNA binding protein)
- CDK16 (cyclin dependent kinase 16)
- EVA1C (eva-1 homolog C)
- EHBP1 (EH domain binding protein 1)
- HYCC1 (hyccin PI4KA lipid kinase complex subunit 1)
- SSR1 (signal sequence receptor subunit 1)
- EIF4H (eukaryotic translation initiation factor 4H)

Decreased expression (100):
GAPDH, NAMPT, SERPINE2, FMN1, NDRG1, HIVEP3, UBR5, ASPH, HIF1A, KMT2E, ICAM1, EGLN1, CTNNA1, MTPN, PITPNC1, GPC6, SRPK2, PI15, GBE1, CDC73, DCBLD2, FRMD4A, COG5, PPFIBP1, ACSL3,
MRTFA, WWTR1, NEK7, MYO10, FOXJ3, CHSY1, FNDC3B, PTK2, TM4SF1, PHF21A, PALM2AKAP2, IER3, TNNC1, ERO1A, A2M, EGLN3, INPP4B, SMAD3, APP, RTN4, NEDD4L, HIVEP2, MKLN1, RO60, RNF19A,
SPAG9, ITPR2, ATXN1, XPO1, FRMD6, NAV1, RHEB, YWHAZ, VGLL4, PTPRM, RPS2, FMNL2, ELF2, B4GALT5, ARL6IP1, SLC5A3, RBPJ, EXT1, TBL1XR1, DSTYK, SLC2A3, ACTN4, BIRC2, UBC, TEAD1,
PACSIN2, SPRED2, MARK3, UBE2H, ZFAND3, TMEM178B, MICAL3, HNRNPA2B1, GLS2, ASAP1, RAB1A, PLA2G4A, IGFBP7, RICTOR, ANO6, STAT1, HBP1, ZSWIM6, DSCAM, RASA3, RYBP, PUM2, ARID2, ZNF292, ST3GAL6
